# CPC006 HT29 6H-evodiamine-10.0

Organism: Homo sapiens
Source: Enrichr library LINCS L1000 Chem Pert
Set type: genes differentially expressed after treatment with a drug or compound
Resource: https://clue.io/

Up-regulated or higher (4):
- EDA (ectodysplasin A)
- CREM (cAMP responsive element modulator)
- NPC1 (NPC intracellular cholesterol transporter 1)
- CREBBP (CREB binding lysine acetyltransferase)

Down-regulated or lower (17):
KIF17, IL27RA, NCR3, NBR1, GJB3, MT1G, MTMR7, PNMA2, NPY, UBR7, KRIT1, PTMA, SIGLEC8, MAP2K2, MEIS3P1, APOE, SPICE1
